Organism: Homo sapiens
Source: Harmonizome dataset CMAP Signatures of Differentially Expressed Genes for Small Molecules
Set type: small molecule perturbation
Association: gene-small molecule associations by differential expression of gene following small molecule perturbation
Measurement: gene expression by microarray

Increased expression (100):
CFAP69, ABCG1, PDGFRL, SGCE, PCNX2, ADGRL2, PGAP1, MLLT3, MYBL1, APOE, CPTP, BTRC, CDR2L, PTPN13, SHFL, PCDH9, TUBB2A, ITGA7, ICAM5, DOCK4, CTNNA1, TPMT, BIK, DDAH2, TMEM255A,
PCDH17, EFNB2, ETV1, DSP, COLQ, ADAM28, MARCKS, KLHL36, MYO1B, DNAJB5, KLRG1, GNRH1, NCAM1, ZCCHC24, RAB26, KLF3, TBC1D2, EPAS1, PLEKHA5, STON1, SCML1, FGF9, KIF5C, RPL13P5, PFN2,
MNX1, POU4F1, APBB2, BMP6, ATP13A2, AMIGO2, DNAJC6, NR4A2, BIN1, PYCR3, NDNF, DHRS11, SV2A, TJAP1, CCDC92, PALLD, THAP10, CLIP2, FNBP1L, RRN3P1, OLFML2A, KIAA0040, EFNA4, ZNF862, NOTCH4,
ARMC9, ATP1B1, PLS1, MAN1A1, MEF2C, PORCN, MRTFB, ITIH4, CD59, ECI2, DOCK6, ARHGEF3, LIN7B, MPZL1, PADI2, ADGRL1, LHX2, RIPOR1, TPD52L1, TSPAN13, RGL1, TUFT1, PPARD, ANG, EXPH5

Decreased expression (98):
- ADAMTS5 (ADAM metallopeptidase with thrombospondin type 1 motif 5)
- ADI1 (acireductone dioxygenase 1)
- AEN (apoptosis enhancing nuclease)
- AGPAT3 (1-acylglycerol-3-phosphate O-acyltransferase 3)
- APOL6 (apolipoprotein L6)
- ARRB1 (arrestin beta 1)
- ASPSCR1 (ASPSCR1 tether for SLC2A4, UBX domain containing)
- AVEN (apoptosis and caspase activation inhibitor)
- BCAT1 (branched chain amino acid transaminase 1)
- BPI (bactericidal permeability increasing protein)
- BRIX1 (biogenesis of ribosomes BRX1)
- C1orf159 (chromosome 1 open reading frame 159)
- C22orf46P (chromosome 22 open reading frame 46, pseudogene)
- CBFA2T3 (CBFA2/RUNX1 partner transcriptional co-repressor 3)
- CCDC186 (coiled-coil domain containing 186)
- CCDC86 (coiled-coil domain containing 86)
- CENPT (centromere protein T)
- CES3 (carboxylesterase 3)
- CHRNA9 (cholinergic receptor nicotinic alpha 9 subunit)
- CIDEB (cell death inducing DFFA like effector b)
- CLCF1 (cardiotrophin like cytokine factor 1)
- CLEC4E (C-type lectin domain family 4 member E)
- COMMD10 (COMM domain containing 10)
- DDN (dendrin)
- DEAF1 (DEAF1 transcription factor)
- DENND2D (DENN domain containing 2D)
- DEPTOR (DEP domain containing MTOR interacting protein)
- DNAJA4 (DnaJ heat shock protein family (Hsp40) member A4)
- EEF2KMT (eukaryotic elongation factor 2 lysine methyltransferase)
- ERN2 (endoplasmic reticulum to nucleus signaling 2)
- FCGR1A (Fc gamma receptor Ia)
- FXN (frataxin)
- GABPA (GA binding protein transcription factor subunit alpha)
- GMEB1 (glucocorticoid modulatory element binding protein 1)
- GNA13 (G protein subunit alpha 13)
- GPR22 (G protein-coupled receptor 22)
- GTF2I (general transcription factor IIi)
- GTF3C5 (general transcription factor IIIC subunit 5)
- HMGB3P1 (high mobility group box 3 pseudogene 1)
- HOXC8 (homeobox C8)
- HSPA1L (heat shock protein family A (Hsp70) member 1 like)
- KCNA3 (potassium voltage-gated channel subfamily A member 3)
- KDM5C (lysine demethylase 5C)
- KLK5 (kallikrein related peptidase 5)
- KPTN (kaptin, actin binding protein)
- LANCL2 (LanC like glutathione S-transferase 2)
- LRP5 (LDL receptor related protein 5)
- MAGEF1 (MAGE family member F1)
- MBTPS2 (membrane bound transcription factor peptidase, site 2)
- METTL2B (methyltransferase 2B, tRNA N3-cytidine)
- MOCS3 (molybdenum cofactor synthesis 3)
- MS4A6A (membrane spanning 4-domains A6A)
- NAA80 (N-alpha-acetyltransferase 80, NatH catalytic subunit)
- NCS1 (neuronal calcium sensor 1)
- NECAB3 (N-terminal EF-hand calcium binding protein 3)
- NOCT (nocturnin)
- NOL10 (nucleolar protein 10)
- NTSR1 (neurotensin receptor 1)
- NUDT15 (nudix hydrolase 15)
- NUDT2 (nudix hydrolase 2)
- OR7E156P (olfactory receptor family 7 subfamily E member 156 pseudogene)
- OR7E47P (olfactory receptor family 7 subfamily E member 47 pseudogene)
- OXCT2 (3-oxoacid CoA-transferase 2)
- PARPBP (PARP1 binding protein)
- PLPPR3 (phospholipid phosphatase related 3)
- PMCH (pro-melanin concentrating hormone)
- PPCS (phosphopantothenoylcysteine synthetase)
- PPP4R3B (protein phosphatase 4 regulatory subunit 3B)
- PRICKLE3 (prickle planar cell polarity protein 3)
- PSAT1 (phosphoserine aminotransferase 1)
- PYCR1 (pyrroline-5-carboxylate reductase 1)
- QTRT1 (queuine tRNA-ribosyltransferase catalytic subunit 1)
- RAB13 (RAB13, member RAS oncogene family)
- RNFT1 (ring finger protein, transmembrane 1)
- RPL10L (ribosomal protein L10 like)
- RRP9 (ribosomal RNA processing 9, U3 small nucleolar RNA binding protein)
- SLC12A2 (solute carrier family 12 member 2)
- TAB1 (TGF-beta activated kinase 1 (MAP3K7) binding protein 1)
- TAGLN (transgelin)
- TCTN2 (tectonic family member 2)
- TGFBR1 (transforming growth factor beta receptor 1)
- TMA16 (translation machinery associated 16 homolog)
- TMEM212 (transmembrane protein 212)
- TMEM254 (transmembrane protein 254)
- TRIM25 (tripartite motif containing 25)
- TTC27 (tetratricopeptide repeat domain 27)
- TWSG1 (twisted gastrulation BMP signaling modulator 1)
- UCK2 (uridine-cytidine kinase 2)
- USP19 (ubiquitin specific peptidase 19)
- USP5 (ubiquitin specific peptidase 5)
- VEGFB (vascular endothelial growth factor B)
- VNN2 (vanin 2)
- ZBTB38 (zinc finger and BTB domain containing 38)
- ZBTB6 (zinc finger and BTB domain containing 6)
- ZNF675 (zinc finger protein 675)
- ZNF749 (zinc finger protein 749)
- ZNHIT2 (zinc finger HIT-type containing 2)
- ZSCAN5A (zinc finger and SCAN domain containing 5A)

Gene list: trichostatin A-2137
